BRD-K36740062_GSK-1070916_MCF7_24_h_3.33_um
Homo sapiens, Harmonizome dataset LINCS L1000 CMAP Signatures of Differentially Expressed Genes for Small Molecules

Set type: small molecule perturbation
Association: gene-small molecule associations by differential expression of gene following small molecule perturbation
Measurement: gene expression by L1000 assay

Increased expression (42):
1060P11.3, AGR2, APOD, AQP3, AREG, CD9, CDKN1A, CFD, COL15A1, CYP4B1, DDIT4, F13A1, GNG11, GREB1, HBD, IFI44L, IGF1R, IL6ST, KRT13, MME, MX1, NID1, NRIP1, PHLDA2, PLAT,
PPARG, S100P, SERINC3, SERINC5, SLC16A6, SLC39A6, SNHG32, SPTSSA, STC1, SYNE3, TBC1D4, TFF1, TFPI2, TNFRSF10B, TXNIP, YBX3, ZBTB18

Decreased expression (30):
AUTS2, BHLHE41, BIRC5, C2CD5, CA2, CCNA2, CDC20, CDKN2C, CHI3L1, GAL, GAS1, H1-2, H2BC8, HSPA2, HSPH1, IGHM, KIF14, KIF20A, KLK10, MMP9, MN1, PDLIM1, PLK1, POLE2, RBP1,
RHOB, SLC25A14, SLPI, ST6GAL1, VNN1
